Organism: Homo sapiens
Source: Harmonizome dataset Tahoe Therapeutics Tahoe 100M Perturbation Atlas
Set type: drug perturbation
Association: gene-drug perturbation associations by differential expression of gene following drug perturbation
Measurement: gene expression by RNA-seq

Increased expression (100):
SPARC VCL FNDC3B FN1 TOP2A GBE1 CCNL1 PTMA MKI67 RB1CC1 CENPF MSN GAPDH KIF4A FNIP1 FHIP1A ARRDC3 COL8A1 PHLDB2 MYOF RBMS3 NAV2 STAT1 WTAP PCBP2
MT2A TPX2 TENT5A RTN4 USP9X ZFP36L1 NRIP1 JMJD1C RPL37A HELZ RPS12 CALD1 ACTR3 CADM1 EDIL3 TGFB2 ATP2B1 ENO2 CENPE TIMP2 RALGAPA2 IFI6 CLIC4 RAD51B ASPM
EPHA6 KDM6A CKAP5 NEDD4L VMP1 APLP2 RPS2 LAMP2 KIF11 SMC4 PTPRJ UBR5 ARL6IP1 ARFGEF3 KIF18A DIAPH3 DSCAM HIF1A LRRC7 CRIM1 CTNNB1 RPS23 CTNND1 FLNB SLC38A2
HDAC9 ADAR PALLD B2M FRMD5 ABCA5 SCAF8 SETD5 ANKRD12 PDK3 ELOVL5 FLOT1 PRKCSH ALCAM CYRIB PRKN ANKHD1 TNIP1 SCFD1 G2E3 XRN1 CTSA BRD2 GLS2 RPS3

Decreased expression (100):
VIM, AKAP12, GLIS3, IGFBP3, PGK1, COL6A3, PAPPA, TMSB4X, HSP90B1, HMGA2, CD44, AGAP1, AHNAK, IER3, ZMYND8, MARCKS, SFRP1, CDH13, TPT1, NDRG1, HSP90AB1, RAI14, LOC112694756, STC1, ERO1A,
NAMPT, CANX, FTH1, HSPA5, VEGFA, HLA-E, LDHA, HLA-B, PNRC1, BTG1, NAP1L1, ABCA1, FRMD4A, MACF1, ITGA2, ZBTB38, BASP1, IL1RAPL1, LOX, NAV1, ARID1B, EGFR, PALM2AKAP2, SOD2, ATRX,
GNAS, TPM4, COL5A1, SAMD3, SLC38A1, ARL4C, SMAD3, EFNA5, COL6A2, ITGA3, ZBTB20, TANC2, CALR, EXT1, NPEPPS, MMP12, RND3, ETS1, HNRNPU, EEF2, IQCJ-SCHIP1, IMMP2L, SCD, RPS6, PTPN12,
FUT8, OSBPL8, IRF2BP2, DEK, ATP13A3, ZCCHC7, UBE2E2, INHBA, PJA2, KDM3A, ANXA2, GRIN2A, FAM20C, CTSB, ZEB1, CLMP, PRRC2C, TPM1, FOXP1, MAP3K5, SIPA1L1, IARS1, TMSB10, WSB1, SEPTIN7

Gene list: Verapamil_SNU-423
Verapamil perturbation in SNU-423 cell line (Tahoe Therapeutics)
